# CPC015 SKB 24H-vorinostat-10.0

Organism: Homo sapiens
Source: Enrichr library LINCS L1000 Chem Pert
Set type: genes differentially expressed after treatment with a drug or compound
Resource: https://clue.io/

Up-regulated or higher (145):
PLEKHJ1, ZSCAN12, CDC14B, PNP, BCL7B, DCTN5, TMEM97, CCL18, AHCYL2, DUSP1, FAM50B, APOA1, ALPG, GK, ETAA1, PTK2B, EIF4B, C1QB, FOXO1, CIB2, DOCK2, ELAVL4, APBB2, CALCRL, PPP1R3D,
ADCY9, BHMT2, SKIC2, GNAQ, BABAM2, DAG1, HSPH1, CSGALNACT2, ATP5MG, KEAP1, FAM117A, CTNNA1, KNOP1, ACAT2, CANT1, KCNK10, CDC25A, SLC35F6, DPY19L2P2, HMGXB4, GHR, FGF12, FRS2, C6orf47, FST,
ENPP1, MIF, FLT1, DCLK2, SPAG7, APOOL, CD1B, AKAP10, DRG1, ARL4C, H2AC11, PLXND1, ACOT9, ZYX, ZNF862, FSHB, CALM1, AGFG1, ITCH, ZSCAN16, ARHGAP11A, FLAD1, ARID1A, APOE, RETREG2,
ARTN, ELK1, KPNB1, CLCN6, CD1A, ACADL, CLEC16A, ESYT1, LAMA3, ZNHIT2, TOR1A, DHRS12, IPO13, DNTTIP2, BBIP1, C2orf72, FRMD4B, PSORS1C2, TMEM230, CORO1A, APAF1, HMOX2, CBX1, DHRS7, AGBL5,
NOTCH1, DNPH1, ZZEF1, EPS8L1, ACLY, HLA-DRA, DLK2, NAXD, ZNF783, PIK3R3, SIRAL2, MELK, DDO, RIPOR1, AKAP9, CDO1, ASS1, MAP3K4, AMT, IQGAP1, CMPK1, AAK1, DPT, AKAP13, HNRNPL,
CCND2, GOLGA1, AMZ2, ALDOB, LARP1, TAF7L, ATP5MJ, CREBL2, APMAP, C14orf93, KCNQ1, C6orf62, ADI1, HMBS, CA9, DDX27, CPNE3, PPIG, MAPKBP1, DKK3

Down-regulated or lower (151):
PTGER3 ADCY2 FZD1 PDE4DIP DRD2 ADSL HLA-DMA IGF2R EIF5A CCDC25 REG1CP REEP4 DSCC1 APOBEC3G HBB CRHR2 CFLAR COA1 ARHGAP25 HDAC6 DENR KIF5C DGCR6L AGAP2 KIR2DL2
SH3BP5 NPHS1 CCDC81 FAM149B1 ARHGAP33 H4C4 LINC01565 RFC2 NOSIP NUP98 RREB1 BHLHE40 HSPA13 SLC19A4P DPF2 NTS ACSBG1 ACVR1 MFAP3L EPRS1 BCR HINT1 RAB11B ASAP3 SNHG20
ATP8B2 CYTH1 CYSLTR2 SHB PPP1R3A DUSP3 ISG20 PDK3 ADD3 BLCAP AKAP13 ILK KRT33A NPHS2 MEAK7 TAPBPL FAM120A AMD1 CLCA1 MLL4 CAPRIN1 GNAT1 BPHL PLSCR2 RPA1
PPP1CA MMP2 RBMS1 HSD17B11 JPT2 ACTR2 GABBR2 ADA AKT3 EHD1 BCKDK CROCC CROCCP3 HUS1 FERRY3 TCF12 DMAC2L ALX3 TIMM17B HAX1 PKLR RFX5 BAD PHC1 DECR2
DUS1L COIL HEMK1 APEH TOP2A TUBB6 IFNA14 OAZ2 CRTC1 FAM153A KNL1 LDB3 KCNK7 NAV2 AHR TCF3 CHMP1B BLK PYCR3 NPEPL1 CA4 DICER1 UTP25 FRMPD4 AASDHPPT
TNF KDM6A PLK1 PAFAH1B1 ANP32A KDM4A DEFB1 LILRB2 CDH6 IGFALS NCKAP1 ARHGAP32 TAX1BP1 PPAN KDELR3 EIF3M AMACR ASGR1 LSM5 MVB12B IL22RA1 NUCB2 GAPDH CHIC2 KLK2
CDC45
